xylazine-2788
Homo sapiens, Harmonizome dataset CMAP Signatures of Differentially Expressed Genes for Small Molecules

Set type: small molecule perturbation
Association: gene-small molecule associations by differential expression of gene following small molecule perturbation
Measurement: gene expression by microarray

Increased expression (98):
- RAD54L2 (RAD54 like 2)
- TJAP1 (tight junction associated protein 1)
- ELAPOR1 (endosome-lysosome associated apoptosis and autophagy regulator 1)
- ELOVL2 (ELOVL fatty acid elongase 2)
- RBMS2 (RNA binding motif single stranded interacting protein 2)
- HSF2BP (heat shock transcription factor 2 binding protein)
- TBX19 (T-box transcription factor 19)
- CAMSAP1 (calmodulin regulated spectrin associated protein 1)
- OR1F1 (olfactory receptor family 1 subfamily F member 1)
- DNAH17 (dynein axonemal heavy chain 17)
- KCNAB1 (potassium voltage-gated channel subfamily A regulatory beta subunit 1)
- DPF3 (double PHD fingers 3)
- ART1 (ADP-ribosyltransferase 1)
- EDA (ectodysplasin A)
- ABCA2 (ATP binding cassette subfamily A member 2)
- RNF40 (ring finger protein 40)
- CACNB1 (calcium voltage-gated channel auxiliary subunit beta 1)
- TLR1 (toll like receptor 1)
- SLC1A7 (solute carrier family 1 member 7)
- LILRB2 (leukocyte immunoglobulin like receptor B2)
- SLC7A8 (solute carrier family 7 member 8)
- MLN (motilin)
- APBB2 (amyloid beta precursor protein binding family B member 2)
- CD101 (CD101 molecule)
- HFE (homeostatic iron regulator)
- LOC157562
- MAGEA5P (MAGE family member A5, pseudogene)
- ANK1 (ankyrin 1)
- MYL10 (myosin light chain 10)
- FAT2 (FAT atypical cadherin 2)
- TSC22D4 (TSC22 domain family member 4)
- MYH2 (myosin heavy chain 2)
- SGK2 (serum/glucocorticoid regulated kinase 2)
- RETN (resistin)
- CPTP (ceramide-1-phosphate transfer protein)
- PLA2G4C (phospholipase A2 group IVC)
- PRM1 (protamine 1)
- CUL3 (cullin 3)
- LAMB3 (laminin subunit beta 3)
- ARVCF (ARVCF delta catenin family member)
- PLLP (plasmolipin)
- SAFB (scaffold attachment factor B)
- GFER (growth factor, augmenter of liver regeneration)
- MMP3 (matrix metallopeptidase 3)
- GNRH2 (gonadotropin releasing hormone 2)
- MST1 (macrophage stimulating 1)
- GHRHR (growth hormone releasing hormone receptor)
- ATAT1 (alpha tubulin acetyltransferase 1)
- AJAP1 (adherens junctions associated protein 1)
- CYP2A7 (cytochrome P450 family 2 subfamily A member 7)
- KLK8 (kallikrein related peptidase 8)
- TAOK2 (TAO kinase 2)
- RNF39 (ring finger protein 39)
- PDE1C (phosphodiesterase 1C)
- RPL35A (ribosomal protein L35a)
- BRS3 (bombesin receptor subtype 3)
- ICOSLG (inducible T cell costimulator ligand)
- BTG2 (BTG anti-proliferation factor 2)
- DNAJA4 (DnaJ heat shock protein family (Hsp40) member A4)
- SH3BP2 (SH3 domain binding protein 2)
- CD34 (CD34 molecule)
- ZFP36L2 (ZFP36 like 2 zinc finger CCCH-type)
- CYP2C9 (cytochrome P450 family 2 subfamily C member 9)
- SIGLEC8 (sialic acid binding Ig like lectin 8)
- GAD2 (glutamate decarboxylase 2)
- CABIN1 (calcineurin binding protein 1)
- TGM2 (transglutaminase 2)
- GREB1L (GREB1 like retinoic acid receptor coactivator)
- GDF5 (growth differentiation factor 5)
- NAB2 (NGFI-A binding protein 2)
- BAZ1B (bromodomain adjacent to zinc finger domain 1B)
- PRAMEF11 (PRAME family member 11)
- ZBTB20 (zinc finger and BTB domain containing 20)
- MST1L (macrophage stimulating 1 like (pseudogene))
- VIM (vimentin)
- SLC4A4 (solute carrier family 4 member 4)
- SKI (SKI proto-oncogene)
- TMEM144 (transmembrane protein 144)
- NELL2 (neural EGFL like 2)
- DIMT1 (DIM1 rRNA methyltransferase and ribosome maturation factor)
- EMC1 (ER membrane protein complex subunit 1)
- MAFF (MAF bZIP transcription factor F)
- SSX1 (SSX family member 1)
- PTPN1 (protein tyrosine phosphatase non-receptor type 1)
- CACNA1I (calcium voltage-gated channel subunit alpha1 I)
- ACTL8 (actin like 8)
- BCAS1 (brain enriched myelin associated protein 1)
- DMTN (dematin actin binding protein)
- DLL3 (delta like canonical Notch ligand 3)
- EFR3B (EFR3 homolog B)
- SPAM1 (sperm adhesion molecule 1)
- PCDH11Y (protocadherin 11 Y-linked)
- RPS6KA2 (ribosomal protein S6 kinase A2)
- CLTA (clathrin light chain A)
- PVR (PVR cell adhesion molecule)
- GAB1 (GRB2 associated binding protein 1)
- H6PD (hexose-6-phosphate dehydrogenase/glucose 1-dehydrogenase)
- PADI1 (peptidyl arginine deiminase 1)

Decreased expression (99):
ABHD17B, AFAP1, ASAP1-IT1, ASPSCR1, ATG16L1, AXIN1, C5, CAMK1, CAPN15, CBR1, CENPO, CHMP6, CLCN5, CTNNAL1, DEAF1, DENND1B, DNAL4, DNMT3A, EEF2KMT, EFNA3, ENTPD5, ERMAP, EYA2, FBXO31, FER,
FGD6, FOXRED2, GAMT, GARRE1, GDAP1, GINS4, GPATCH2L, GPR87, H4C4, HPS4, ID3, IFT22, ITGA5, LIG4, LY6D, LYPD1, LZTS3, MAPK3, MBIP, MCUB, MINDY3, MMP9, MOSPD3, MPP3, MTCP1,
MXD3, MYH9, MYL12A, MYO9A, NEAT1, OLFML3, PCDHA6, PES1, PIP5K1A, PPIP5K1, PRRG2, RAC3, RBM42, RFTN1, RNF121, RPS6KA4, SAYSD1, SCRN3, SLC2A6, SMPD2, SP1, SRD5A3, STK16, STRN, SULT2B1,
SUV39H2, SUZ12P1, SYCP2, TEDC2, TESC, TGFB3, TMEM11, TMEM254, TNKS2, TRAPPC14, TSPAN1, UBXN8, UFSP2, UNC13B, WDR76, ZBED1, ZBTB10, ZBTB3, ZCWPW1, ZKSCAN3, ZMAT5, ZNF329, ZNF480, ZNF639
